Gene set: CPC006 NCIH1694 6H-BRD-K25737009-40.0
Species: Homo sapiens
Database: Enrichr library LINCS L1000 Chem Pert
Set type: genes differentially expressed after treatment with a drug or compound
Resource: https://clue.io/

Up-regulated or higher (67):
DNTTIP2, QTGAL, CROCC, GORASP2, ATP1A1, AAK1, ASMT, CD40, CORIN, H2BC8, ARHGAP35, ADCY2, TANC2, DUSP6, FRMPD1, FBLN2, REX1BD, ZSWIM1, SLC27A3, LTB4R2, MEIS3P1, PMP22, KRT12, B3GALT4, BAHCC1,
ZSCAN5A, EZH1, WASHC3, ERLIN1, AMPD2, PRR14L, KIAA0485, CYP2J2, AMACR, NPBWR2, HUS1, DBH, ASAH1, NBR1, PTPRO, ADH5, PPIA, KCNJ12, NRP1, INHBE, BBS4, AMPD1, TRIM13, CDHR1, EIF3M,
HDC, PPP1R17, CDH3, ASRGL1, AP3D1, CEP104, TALDO1, MTMR7, CRLF2, MNAT1, KCNF1, XPNPEP2, ADAM10, UTP25, C2CD5, SMYD3, EIF4B

Down-regulated or lower (62):
- ABCD2 (ATP binding cassette subfamily D member 2)
- ABHD6 (abhydrolase domain containing 6, acylglycerol lipase)
- ACBD3 (acyl-CoA binding domain containing 3)
- ADK (adenosine kinase)
- ALX3 (ALX homeobox 3)
- APOOL (apolipoprotein O like)
- ASAP3 (ArfGAP with SH3 domain, ankyrin repeat and PH domain 3)
- ASIC3 (acid sensing ion channel subunit 3)
- ATF5 (activating transcription factor 5)
- ATP8B2 (ATPase phospholipid transporting 8B2)
- BDH2 (3-hydroxybutyrate dehydrogenase 2)
- BIRC5 (baculoviral IAP repeat containing 5)
- CBR3 (carbonyl reductase 3)
- CCDC30 (coiled-coil domain containing 30)
- CCL22 (C-C motif chemokine ligand 22)
- CCNH (cyclin H)
- CD164 (CD164 molecule)
- CDC14B (cell division cycle 14B)
- CLEC4M (C-type lectin domain family 4 member M)
- COG2 (component of oligomeric golgi complex 2)
- COPS7B (COP9 signalosome subunit 7B)
- COPS8 (COP9 signalosome subunit 8)
- CPOX (coproporphyrinogen oxidase)
- CSNK2A1 (casein kinase 2 alpha 1)
- CSPG4 (chondroitin sulfate proteoglycan 4)
- CTNND1 (catenin delta 1)
- CTSD (cathepsin D)
- CTTN (cortactin)
- CXCL2 (C-X-C motif chemokine ligand 2)
- ESRRA (estrogen related receptor alpha)
- FKBP1A (FKBP prolyl isomerase 1A)
- GJB5 (gap junction protein beta 5)
- GPER1 (G protein-coupled estrogen receptor 1)
- GZMK (granzyme K)
- HSPA1A (heat shock protein family A (Hsp70) member 1A)
- HSPA9 (heat shock protein family A (Hsp70) member 9)
- IARS2 (isoleucyl-tRNA synthetase 2, mitochondrial)
- IFT122 (intraflagellar transport 122)
- IL1R1 (interleukin 1 receptor type 1)
- INO80B (INO80 complex subunit B)
- ITSN1 (intersectin 1)
- JMJD7 (jumonji domain containing 7)
- KIAA0509
- KPNB1 (karyopherin subunit beta 1)
- LDLR (low density lipoprotein receptor)
- LMX1B (LIM homeobox transcription factor 1 beta)
- LPGAT1 (lysophosphatidylglycerol acyltransferase 1)
- NHLRC2 (NHL repeat containing 2)
- NQO2 (N-ribosyldihydronicotinamide:quinone dehydrogenase 2)
- OR10J1 (olfactory receptor family 10 subfamily J member 1)
- PCLAF (PCNA clamp associated factor)
- POLD4 (DNA polymerase delta 4, accessory subunit)
- PRPF18 (pre-mRNA processing factor 18)
- RFC5 (replication factor C subunit 5)
- SEC63 (SEC63 protein translocation regulator)
- TIMM22 (translocase of inner mitochondrial membrane 22)
- TLE1 (TLE family member 1, transcriptional corepressor)
- TP53BP2 (tumor protein p53 binding protein 2)
- TRIB3 (tribbles pseudokinase 3)
- ZNF365 (zinc finger protein 365)
- ZNF821 (zinc finger protein 821)
- ZNF83 (zinc finger protein 83)
